# BRD-K53662389

Organism: Homo sapiens
Source: Harmonizome dataset LINCS L1000 CMAP Chemical Perturbation Consensus Signatures
Set type: small molecule perturbation
Association: gene-small molecule associations by differential expression of gene following small molecule perturbation
Measurement: gene expression by L1000 assay

Increased expression (232):
AARS1, RPL27A, ST6GAL1, DOCK2, RPS10, ZNF106, MAPK14, TULP4, BBS1, RSU1, LRP8, COPS2, RRP1B, ATP2A2, CD74, IRF6, EIF4G3, ALDH3A2, CPAP, MALT1, IQGAP1, RBM15B, CD48, ADAM19, CPA3,
TBCE, GPR183, CYBB, TNPO2, CDH6, RPAP1, STAC, CAMSAP1, B3GNT2, ABCB6, NEO1, TADA2A, USP24, SNPH, IRF8, RPL9, CHD7, LY86, MLEC, SNTB1, FMO3, HLA-E, GPR107, STK24, CD207,
AGTPBP1, LPAR3, ACLY, DTX4, RPL41, DHX57, PITRM1, GFRA3, PBX2P1, RRAGA, CD33, MYOG, RPS23, CAPN1, TM9SF4, LHFPL6, HLA-DQB2, RPL7A, HLA-DRA, LRRC8D, TTC13, AMT, PTCD2, KPNA3, PARVA,
BRPF1, TOMM20, PLAA, ID4, TSPYL4, GBP1, DENND1C, MBOAT2, CYTIP, KLHL21, PSTPIP2, CD38, ASAP2, HDAC6, ATP2B4, TOR1A, PPT2, CFL1, RXRA, OSBP, HLA-DOB, TRAK1, BCL2L2, UNC119B, HLA-DRB1,
EHBP1, PIP4K2A, SAMHD1, TSC1, MYL10, CFAP74, USP25, CREB3L1, SLC2A9, REC8, MYCBP2, PLN, RPS11, ATP7A, GYS1, COBLL1, BCL11A, WWC2, PHF11, KANK1, GPATCH8, MZB1, CLDN10, PEX5, RTF1,
PNOC, SLC7A1, DPP3, EXTL2, ASXL2, R3HDM1, MEN1, RASGRP3, DNAJC13, CYP26A1, KLF12, SLC35D1, EYA3, NPC1, CD53, CTIF, DHRS1, DYRK1A, TUT4, CYFIP1, AQR, PDZD8, MDN1, BRD3, HERC1,
FOCAD, CLCN6, FLOT1, ZC3H13, MXD1, ARID3B, CRYGD, UBE2Q1, FBXO42, DMAC2, SYNE3, RABGAP1, TESMIN, NACC2, CDH1, WDR48, RIDA, NOTCH3, SLC2A10, KRT6A, PAK3, BICD2, RC3H2, AVEN, CTNND1,
HDC, FBXO46, ZNF175, VWA8, CELSR2, FIG4, NNT, MYH10, SLC43A1, SLAMF1, TNNC1, TRAPPC10, CLCN1, GIGYF2, RPS24, ZNF609, UBE4B, RABGGTA, SSH1, RNF8, MYL7, THADA, MSRB2, RIPK2, BIN2,
ANKRD26, NDUFAF1, PMPCA, ARID3A, USP20, GP1BA, SIK2, CCDC6, PEX6, RPS18, CAPN7, JAG1, TNF, CNNM2, LST1, POU2AF1, RNASE6, PIK3R4, EXOC2, ST7, CX3CR1, LRRK1, ZNF250, VSNL1, MARK1,
ASMTL, POMT1, KCNAB2, SRPRA, TJP2, ABCA1, ASB6

Decreased expression (381):
NME1, ZNF205-AS1, ZNF440, INSL6, DUSP21, CBX3, KIRREL1, GHR, CHRNB4, MFSD11, LINC00588, TAS2R13, COASY, ARPC1B, TRMU, AIPL1, FBXO4, GRM7, P3H4, CBX8, CRYBB2P1, TRIM9, OPRPN, OCM2, PPCS,
H4C1, ZFYVE16, NFYC, BUB3, NPBWR2, AMELX, ZFP30, MRPL12, DOT1L, TUBA3D, FAM76A, TWIST1, PAX4, DPY19L1, BBS10, LGALS13, HAUS7, MC3R, GPR19, VKORC1, GNG13, CIRBP, H3-3B, FAABTP, THAP7,
MAGOHB, PRR13, OGDH, TMEM208, KCNJ10, MAGEB2, MC2R, MAGEA1, P4HA1, IFNA14, DNMT3L, IFNA1, AVPR2, MMP20, NAP1L1, H4C7, ZNF221, MBTD1, ORMDL2, PRKAR1A, CFAP68, CNTN5, TMEM106C, H2BC17, ZNF701,
S1PR5, PCDH11X, FRMPD4, MRPL41, OPRD1, EBNA1BP2, THAP9, GINS2, LAGE3, MATCAP2, BCAP31, PAFAH2, GSC2, GARNL3, NRBP1, MCM6, CDKN2C, MCM5, CNTN1, SLC5A4, DUS2, TNFRSF8, ASPHD1, COL19A1, KLHL22,
KCNK13, ZNF362, LAMC3, CTAGE11P, AUP1, NPY2R, WDR25, EVA1B, H1-10, OR3A1, UBE2I, DDT, ROR2, TSPAN5, HFE, RHBDD3, TMBIM4, PAGE1, PYHIN1, KRTAP2-4, ZNF343, SORCS3, GLP2R, ELOVL1, EN2,
CENPX, OR10J1, CLSPN, NPPC, EXO5, MAGEB1, RNF32, ZNF226, NDUFA9, ZNF573, FKBP14, GRIA3, IRX4, RBL1, ESRRB, VDAC2, HRH4, BLZF1, SLC15A1, OPRM1, RPL10L, PTPRH, USP29, ZP2, LY6E,
MZT2A, ETNK1, SNRNP35, VENTXP1, KRABD4, PTK7, HGS, BTG4, CDON, ARF5, ATXN7L1, SEPTIN7, LINC01587, H2AC13, PEX12, FHOD1, MPG, SPHK1, PRIM1, SEC14L1P1, TRAPPC3, HTR1A, SPI1, C1orf21, DSCR4,
SI, STMN1, NFIB, COL9A2, SRD5A3, NDUFA2, DCLK2, H3-4, UNG, PHEX, ATP6V0B, GAGE1, THG1L, KRTAP4-7, PXMP2, TSPAN9, SEC14L3, CAMK4, NXPH3, CSN3, TWF2, ABHD17A, KCNA1, IKBKG, RAB31,
RTCB, PPP2R3C, INPP5B, GPR15, CFD, FAM50A, ALG3, GRPR, LAMB4, KRT31, IRF2, EFNA2, TAS2R8, ATP5F1E, OR3A2, TUBB4A, TK1, MCMBP, PDCD6, TMCO1, GNGT1, SDF4, ERVMER34-1, SLC4A8, MLN,
PCDHA9, HCN4, TUBA1A, IL1A, GPS1, U2AF2, PPT1, GLB1, VEZT, HAUS4, PLEKHA2, KCNK7, B3GALT5, CYP2U1, OXLD1, PRKG1, MMP27, CILK1, PRPS2, NME6, CARHSP1, KRT85, KRT33A, NUP43, PPP1R37,
TRAF4, PRPF19, ADAMTS6, ZMYM1, TSSK2, PHTF2, TLL1, MAP3K3, TMEM165, SLC25A30, SMAD5-AS1, BPNT1, F2RL3, GABRA2, NXPH4, ADAMTS12, LRP1B, E2F1, TSPAN15, ACAN, PMVK, HSD17B7, ANGPTL2, COQ8B, OR2B6,
NELFB, HESX1, ARL15, PIWIL1, OR7E24, ARFGAP3, NBEA, IFNA5, PTGER1, CRIP1, UCKL1, CMC2, CHMP1A, SCN1A, SMARCB1, BCL7C, PHF14, C17orf75, NPTX1, FCGR1A, LAPTM4A, RFPL1, CCDC181, ZMAT5, GNG10,
SYNJ2BP, DDX1, MKS1, XPNPEP3, CCDC121, TAS2R3, CLCN5, CTSL, SECTM1, DMP1, MDK, H2AC25, VGF, SNRPD3, ERH, CENPQ, APOD, RAB5IF, ENO1, CIB1, S1PR4, H1-0, LTB4R, NRDE2, HSPBP1,
GNPTAB, UTF1, SIVA1, TELO2, SDHAP1, TRIM45, TREX2, LRRC49, ASB4, TPD52L2, GDF10, SCRT1, CTSA, HSD3B1, MAGEA12, NXT2, TP53AIP1, CAPZB, RAN, EMILIN1, TECTA, KANSL2, UQCR10, EXOSC9, GDF11,
BTBD18, TLX3, CIDEA, AGGF1, TAFAZZIN, TLR8, THOC5, SMIM14, ARHGAP45, TAOK1, KDM4D, PKD2L2, POU1F1, TRMT2B, GS1-600G8.3, CCIN, CNIH4, FKBP4, HNRNPH1, QSOX1, RUSF1, PRPS1L1, NETO2, H1-5, PRAME,
PDE2A, TFAP2B, PODXL2, ZNHIT1, AFAP1, DNAJC9
